Organism: Homo sapiens
Source: Harmonizome dataset LINCS L1000 CMAP CRISPR Knockout Consensus Signatures
Set type: gene perturbation
Association: gene-gene associations by differential expression of gene A following perturbation of gene B
Measurement: gene expression by L1000 assay

Increased expression (247):
XIC, CHP1, CXCL9, CXCL10, TFPI2, CYP4B1, CXCL11, MAGEA3, GSTA1, CLEC2B, MT1X, IL7R, AKR1C3, MT1E, LGALS2, FABP4, LPAR6, YME1L1, JCHAIN, MT1F, GEM, HLA-DQA1, HLA-DPA1, CXCL13, ATF3,
FGG, ARNT2, IDO1, MT1M, ADH1B, POSTN, C1QA, MET, KYNU, HSPA6, AKR1C1, PCK1, AKR1C2, RASGRP1, PEG10, C3, HLA-DRA, CCR2, CD55, KLF9, CA2, GPX3, C1QB, CP, PLEKHM1,
HLA-DRB1, GZMA, MT1G, RGS1, DNAJA3, HOXB2, GBP1, SLC25A46, CD36, HSPA1A, SMPDL3A, ADI1, CD40, MS4A4A, SERPING1, GIMAP6, DEPP1, G6PD, CD163, EPS8, SLAMF7, PXDC1, SULT1A1, LAPTM4B, MAGEA12,
CD74, ORC1, GOLT1B, SIK1, ALDH1A1, SLC7A7, CCL8, TAX1BP3, MMP2, AKAP9, PFN2, NEDD9, ANXA10, PLA2G4A, TAGLN2, CASP10, CREM, KRT18, PDK4, CCL20, GPRC5A, CCL5, GLRX, PRAME, TSC22D1,
TRPV2, FZD6, CPVL, CRABP2, TES, ACP5, CD14, IL6, PEA15, SERPINA1, ADIPOQ, LGALS13, EVI2A, NR4A1, POLR2D, CNN3, LCP1, PDGFC, GPR65, EPHX1, MT1HL1, CD48, SLC19A2, LCN2, CAV2,
GNG11, STC1, ADAMDEC1, MT2A, NEU1, IGFBP1, H1-2, ATG101, SNAI2, GABRP, TGDS, FIS1, DPYD, IL6ST, ADGRG6, FKBP4, CD38, PLAT, ZGPAT, GPNMB, TM4SF1, SLCO4A1, WARS1, CMAHP, STC2,
ESR1, VSIG4, RGS2, KRT81, FGB, IL2RB, AMOTL2, DOCK4, RTP4, VTCN1, NID1, MAGEA4, MOK, TMEM208, MT1H, IRS1, SLC12A7, MSLN, EGFL6, GIMAP4, RARA, C2, SRC, PLEKHO1, AP1S2,
TNFSF10, CX3CL1, CHIC2, TIMP1, EMP1, EDN1, NOX4, PSMF1, PTP4A1, MIR22HG, DCHS1, SLC7A5, ARF3, KLRB1, EGR1, EXOSC8, PLIN1, CCNA2, ID1, ANKRD10, CCR5, CD52, ARHGAP29, BST2, RBPMS,
ANPEP, CTSH, SDC4, DYNLL1, SLC4A2, TDO2, IL32, ALDH2, SRGN, SGK1, SAMHD1, SNX10, RARRES2, MS4A6A, ABHD4, CTH, ADGRF5, GNAO1, CGRRF1, IFRD1, CLEC7A, MUC4, ARHGAP12, RNF167, CYBB,
YAP1, NOTCH2, VNN1, LUM, TMEM158, TFPI, TICAM1, PLIN2, CFB, SLC22A1, S100A8, SOCS3, XCL1, MX2, ADGRL4, ZIC1, CEBPB, SULT1A2, LYPD1, SFTPD, CLEC10A, PMM2

Decreased expression (250):
RPS4Y1, SNAP25, NUSAP1, EIF1AY, SELENOP, KDM5D, OLFM1, VSNL1, TSPAN8, ZNF589, SIRT3, ADD3, STMN2, CHGB, ACTA2, SORL1, PBX3, HS3ST2, PCNA, MEN1, GAL, NFKBIE, SYT1, AMACR, NDRG1,
MGP, GCA, NEFH, RNASET2, MAB21L2, LYN, LAMP5, ATP8A1, PTPRN2, CASP2, NRN1, ENOPH1, MAPT, TFF3, FERMT1, NTRK2, TACC1, PPP3CA, CRIP1, MAOA, SET, DDX3Y, ZMAT3, GATM, CLEC11A,
WSB2, TRPM4, RBBP4, PIP, MAP2K6, PEBP1, NEFM, SLC5A6, GAP43, RET, GPSM2, SORD, SYBU, MYBPC1, BHLHE41, PDCD4, CEACAM5, ARID4A, IL17RB, ADO, PCLAF, FAR2, THY1, TNC, MAP7,
SACS, MEF2C, RAB25, DEGS1, TRIM68, CCNF, USP9Y, DDX11, ITM2A, INSR, CALCA, APLP2, S100A7, RRM1, TSPYL1, STK39, B4GALT6, PRPH, COL14A1, PSD3, PRKDC, KHDRBS3, HEATR1, ASCL1, NPY,
PDE4B, SNAP91, HMGB2, RASSF2, GOLGA8H, TSPAN5, SERINC5, YWHAH, LANCL1, HMGCS1, BUB3, TCAF1, ICA1, TBL1XR1, NFIB, DNAJC6, INSM1, CNOT4, SLC26A3, HEPH, PTCH1, PMP2, ZFP36L2, CTSZ, EEF1A2,
PGAM1, HMGB3, IGFBP5, IGFBP6, TUBB2B, SCN3B, CTNNA2, SCG5, RAMP1, SH3YL1, CTNNAL1, CLDN8, PLA2G5, GNAL, FBXW7, KIF20A, HS3ST1, CYB5R2, KBTBD11, SGCG, IFITM1, PARM1, LTBP1, SPATS2L, CST1,
SV2B, STMN4, ENPP2, KIF1A, LRP4, MEG3, MCM6, TXN, ASRGL1, DIO2, RBBP7, DDR2, IMPDH2, CACNB2, PCSK1, TMBIM6, SLC12A2, APPL1, CD99, CAMP, METTL8, RAB6B, MIPEP, ST14, NME5,
TMEM35A, ATP5F1B, DHCR7, ECPAS, FBXO21, PKP1, RCAN1, SATB2, MKNK2, CTNNB1, VAMP1, PTDSS1, TCTN2, OPHN1, MTARC1, ATP2A2, MAP3K5, SPINT2, SCRG1, CAB39, TYMS, NDP, FAM168A, DPYSL3, PGAP2,
CTSG, CAMK2B, CHEK2, TMT1A, KCNJ16, RASGRP3, PRC1, CCDC85B, JAK1, NSG2, SLC9A6, NR2F2, ENOX1, PHF20, GALNT12, ADAT1, TLK1, LBH, CHRNA3, JPT1, TTTY15, RHOA, AP3M2, DHFR, CALB1,
SYN1, GPM6A, TESC, SLC4A4, GREB1, TG, MAPRE2, KIF3B, FLOT2, ATP1A2, PPA2, DIRAS3, EFEMP2, B3GNT1, HELLS, CNR1, RNASE3, SLC22A5, GNG3, NFASC, STT3A, ENPP1, MATN2, ATP1B3, PNISR

Set: GPR17
G protein-coupled receptor 17.  (NCBI Entrez Gene Database, 2840)
Link: https://ncbi.nlm.nih.gov/gene/2840
